Organism: Homo sapiens
Source: Enrichr library LINCS L1000 Chem Pert
Set type: genes differentially expressed after treatment with a drug or compound
Resource: https://clue.io/

Up-regulated or higher (37):
- ALOX5 (arachidonate 5-lipoxygenase)
- ARL6IP5 (ARF like GTPase 6 interacting protein 5)
- CCK (cholecystokinin)
- CCN2 (cellular communication network factor 2)
- CLDN3 (claudin 3)
- COL6A2 (collagen type VI alpha 2 chain)
- CREB1 (cAMP responsive element binding protein 1)
- ENC1 (ectodermal-neural cortex 1)
- EPHA2 (EPH receptor A2)
- EPHB2 (EPH receptor B2)
- F2RL1 (F2R like trypsin receptor 1)
- FHL1 (four and a half LIM domains 1)
- FOS (Fos proto-oncogene, AP-1 transcription factor subunit)
- FOSL1 (FOS like 1, AP-1 transcription factor subunit)
- FOXG1 (forkhead box G1)
- GPM6A (glycoprotein M6A)
- H2BC12L (H2B clustered histone 12 like)
- HOPX (HOP homeobox)
- IDE (insulin degrading enzyme)
- LMO4 (LIM domain only 4)
- MUC5B (mucin 5B, oligomeric mucus/gel-forming)
- NR4A2 (nuclear receptor subfamily 4 group A member 2)
- PLA2G2A (phospholipase A2 group IIA)
- PLAC8 (placenta associated 8)
- PRKAR2B (protein kinase cAMP-dependent type II regulatory subunit beta)
- RGS2 (regulator of G protein signaling 2)
- RGS4 (regulator of G protein signaling 4)
- RPL37A (ribosomal protein L37a)
- SIK1 (salt inducible kinase 1)
- STX1A (syntaxin 1A)
- TFAP2A (transcription factor AP-2 alpha)
- TFPI (tissue factor pathway inhibitor)
- TMEM158 (transmembrane protein 158)
- TNIP1 (TNFAIP3 interacting protein 1)
- TXNIP (thioredoxin interacting protein)
- ZIC1 (Zic family zinc finger 1)
- ZNF274 (zinc finger protein 274)

Down-regulated or lower (38):
AKR1B10, ASCL1, AZGP1, CA12, COL3A1, CXCL12, DLK1, ENPP2, EPHX1, ERAP2, FBXL12, GPNMB, HLA-DQA1, HLA-DRA, LITAF, LPAR6, LUM, MAP4K4, MBTPS1, MEIS2, NID1, PLAAT4, PMM2, RCBTB2, RNASE4,
SCGB1D2, SCGB2A2, SELENOP, SFRP4, SLC27A2, SNX7, SPINK1, SPRED2, THBS1, TOX3, TUBB2A, TUSC3, ZNF395

Gene set: LJP009 HCC515 24H-ALW-II-38-3-1.11
